Organism: Homo sapiens
Source: Enrichr library LINCS L1000 Chem Pert
Set type: genes differentially expressed after treatment with a drug or compound
Resource: https://clue.io/

Up-regulated or higher (131):
- ABLIM1 (actin binding LIM protein 1)
- ACADVL (acyl-CoA dehydrogenase very long chain)
- ADD3 (adducin 3)
- AHCYL1 (adenosylhomocysteinase like 1)
- ALDH1A3 (aldehyde dehydrogenase 1 family member A3)
- ALDH2 (aldehyde dehydrogenase 2 family member)
- ALDH5A1 (aldehyde dehydrogenase 5 family member A1)
- AMFR (autocrine motility factor receptor)
- ANOS1 (anosmin 1)
- ANXA1 (annexin A1)
- ANXA3 (annexin A3)
- AP3S1 (adaptor related protein complex 3 subunit sigma 1)
- ARPC1B (actin related protein 2/3 complex subunit 1B)
- ASPH (aspartate beta-hydroxylase)
- ATP5F1D (ATP synthase F1 subunit delta)
- BACE2 (beta-secretase 2)
- BBLN (bublin coiled coil protein)
- BSCL2 (BSCL2 lipid droplet biogenesis associated, seipin)
- CALD1 (caldesmon 1)
- CAV2 (caveolin 2)
- CAVIN2 (caveolae associated protein 2)
- CCND2 (cyclin D2)
- CD320 (CD320 molecule)
- CD47 (CD47 molecule)
- CFI (complement factor I)
- CHIC2 (cysteine rich hydrophobic domain 2)
- CLTB (clathrin light chain B)
- COL5A2 (collagen type V alpha 2 chain)
- COL6A1 (collagen type VI alpha 1 chain)
- COPZ1 (coat protein complex I subunit zeta 1)
- COTL1 (coactosin like F-actin binding protein 1)
- CPM (carboxypeptidase M)
- CREG1 (cellular repressor of E1A stimulated genes 1)
- CRTAP (cartilage associated protein)
- CTSC (cathepsin C)
- CTTN (cortactin)
- CYBRD1 (cytochrome b reductase 1)
- DDHD2 (DDHD domain containing 2)
- DNPH1 (2'-deoxynucleoside 5'-phosphate N-hydrolase 1)
- DRAP1 (DR1 associated protein 1)
- ECM1 (extracellular matrix protein 1)
- EGR1 (early growth response 1)
- EIF4G3 (eukaryotic translation initiation factor 4 gamma 3)
- EIF5A (eukaryotic translation initiation factor 5A)
- ENO1 (enolase 1)
- FBN1 (fibrillin 1)
- FCGR3B (Fc gamma receptor IIIb)
- FHL1 (four and a half LIM domains 1)
- FMO2 (flavin containing dimethylaniline monoxygenase 2)
- FOLR1 (folate receptor alpha)
- FOSB (FosB proto-oncogene, AP-1 transcription factor subunit)
- GAA (alpha glucosidase)
- GALNT12 (polypeptide N-acetylgalactosaminyltransferase 12)
- GBP1 (guanylate binding protein 1)
- GNB5 (G protein subunit beta 5)
- GNG10 (G protein subunit gamma 10)
- GOLGA8A (golgin A8 family member A)
- GOLGA8B (golgin A8 family member B)
- GPM6A (glycoprotein M6A)
- GPX1 (glutathione peroxidase 1)
- GPX3 (glutathione peroxidase 3)
- GSTA4 (glutathione S-transferase alpha 4)
- GSTM3 (glutathione S-transferase mu 3)
- GSTP1 (glutathione S-transferase pi 1)
- HIP1 (huntingtin interacting protein 1)
- HLA-DQA1 (major histocompatibility complex, class II, DQ alpha 1)
- HSD17B4 (hydroxysteroid 17-beta dehydrogenase 4)
- IFITM1 (interferon induced transmembrane protein 1)
- IFITM2 (interferon induced transmembrane protein 2)
- IFITM3 (interferon induced transmembrane protein 3)
- IFT57 (intraflagellar transport 57)
- IL13RA2 (interleukin 13 receptor subunit alpha 2)
- ISYNA1 (inositol-3-phosphate synthase 1)
- ITGB5 (integrin subunit beta 5)
- KIAA0485
- LAMB1 (laminin subunit beta 1)
- LRBA (LPS responsive beige-like anchor protein)
- MAGEA3 (MAGE family member A3)
- MAGEA6 (MAGE family member A6)
- MAN2B1 (mannosidase alpha class 2B member 1)
- MDFIC (MyoD family inhibitor domain containing)
- MEIS2 (Meis homeobox 2)
- METRN (meteorin, glial cell differentiation regulator)
- MSN (moesin)
- MSX1 (msh homeobox 1)
- MXRA5 (matrix remodeling associated 5)
- NDUFB2 (NADH:ubiquinone oxidoreductase subunit B2)
- NQO2 (N-ribosyldihydronicotinamide:quinone dehydrogenase 2)
- NRCAM (neuronal cell adhesion molecule)
- OLFM4 (olfactomedin 4)
- OSBPL10 (oxysterol binding protein like 10)
- PEBP1 (phosphatidylethanolamine binding protein 1)
- PFKM (phosphofructokinase, muscle)
- PLA2G2A (phospholipase A2 group IIA)
- PLS3 (plastin 3)
- POLR2E (RNA polymerase II, I and III subunit E)
- POLR2L (RNA polymerase II, I and III subunit L)
- PPT1 (palmitoyl-protein thioesterase 1)
- PRAF2 (PRA1 domain family member 2)
- PRKACB (protein kinase cAMP-activated catalytic subunit beta)
- PRKAR2B (protein kinase cAMP-dependent type II regulatory subunit beta)
- PSPH (phosphoserine phosphatase)
- PTCH1 (patched 1)
- PYCR1 (pyrroline-5-carboxylate reductase 1)
- QDPR (quinoid dihydropteridine reductase)
- R3HDM4 (R3H domain containing 4)
- RBP1 (retinol binding protein 1)
- RGS1 (regulator of G protein signaling 1)
- RPS6KA1 (ribosomal protein S6 kinase A1)
- RUBCNL (rubicon like autophagy enhancer)
- SCARB2 (scavenger receptor class B member 2)
- SDC2 (syndecan 2)
- SEL1L3 (SEL1L family member 3)
- SEMA3A (semaphorin 3A)
- SEPTIN6 (septin 6)
- SERPINB1 (serpin family B member 1)
- SERPING1 (serpin family G member 1)
- SORD (sorbitol dehydrogenase)
- STAT1 (signal transducer and activator of transcription 1)
- STC1 (stanniocalcin 1)
- TCF4 (transcription factor 4)
- TCTA (T cell leukemia translocation altered)
- TSPAN4 (tetraspanin 4)
- TTC3 (tetratricopeptide repeat domain 3)
- UBE2E3 (ubiquitin conjugating enzyme E2 E3)
- UQCR11 (ubiquinol-cytochrome c reductase, complex III subunit XI)
- WSB1 (WD repeat and SOCS box containing 1)
- XAF1 (XIAP associated factor 1)
- XPNPEP1 (X-prolyl aminopeptidase 1)
- ZMYM2 (zinc finger MYM-type containing 2)
- ZSCAN18 (zinc finger and SCAN domain containing 18)

Down-regulated or lower (151):
MTSS1, MED17, CALML5, CDCA4, POLE2, SERPINB5, CGRRF1, EPS8, IER5, DLK1, METTL18, PTX3, CDK7, PATZ1, HSPA6, IGF1R, NET1, GLOD4, ZHX2, SOX4, NFKBIA, SLC38A1, TSKU, MARCKS, DKK1,
ENC1, PLIN2, CCNF, TRIM29, AHNAK2, RNPS1, ATMIN, SLC38A2, BAMBI, PLK1, BAG3, EIF5, NOL11, OPN3, PTRH2, CRNKL1, XBP1, PRP4K, PNP, TMX4, KRT14, SNRPB, HSPA1A, PUF60, IER3,
NVL, TXLNA, IVNS1ABP, CCNA2, TOX3, ISG20L2, CDKN1B, CDK1, SNRPB2, TUBB3, GEMIN4, TFAP2C, SMG8, MCM10, FN1, SFN, TSPYL5, KRT6B, EAPP, AURKA, MKKS, GPSM2, AKR1C3, SLC30A1, ASPM,
MYC, FASTKD5, FBXO28, NGDN, MELK, KRT17, IDI1, SLC19A2, KLK6, H2AX, RPP38, KLK5, CANT1, TOB1, S100P, ATAD2, RAE1, KPNA2, CD9, BOLA1, HJURP, GINS1, IGL, DNAJA1, GCH1,
TPX2, RRS1, CD58, FLG, PCNA, PPM1D, CDKN3, ARL6IP1, TTK, TIMM9, HSPA8, JMJD6, GLS, CEP76, NAT1, FOXJ3, KRT15, RYBP, CEBPB, CA12, SMAD7, NUSAP1, DDX39A, S100A2, MB,
IMP3, ZFP36L2, CRYBG1, TACSTD2, NOP56, S100A8, S100A7, CDC20, RPL36AL, TBP, CDS2, MAFF, UBE2C, USP1, USP7, CSTF1, HSPA2, NXT1, NUP62, PTGER2, DNAJB1, PLPP3, TUBB2A, GATA3, SERPINB2,
CCNB2

Gene list: LJP009 MCF7 24H-CGP-60474-3.33
